Organism: Homo sapiens
Source: Enrichr library LINCS L1000 CRISPR KO Consensus Sigs
Set type: genes differentially expressed after knockdown, knockout, mutation or overexpression of the named gene
Resource: https://maayanlab.cloud/sigcom-lincs/#/Download

Up-regulated or higher (247):
IVNS1ABP SEMA3C GTPBP2 SLC5A6 BCL2L13 SPINK2 PLK2 TMEM158 KRT7 RRAGD IFI44L LAMP1 HEXA TSC22D1 CTSA ZBED2 TPP1 FGF13 THY1 HLA-B IRF7 MVP RABAC1 PDGFC PHLDA1
ID3 COL6A1 SSBP2 IFIH1 WDR45 STAP2 MZB1 SLC26A3 TUBB2B MSN SRPX AIM2 TUBB2A EGR2 HSD17B2 MAGEA3 FGG SERPINA5 SLC7A5 RAB9A ELL2 ATF4 MEP1A TRAF5 ATF3
LRP10 JCHAIN PLAT FGB SLC39A14 SEZ6L2 EGFL6 NEU1 MCOLN1 YPEL5 SNAI2 GJA1 FNTA KRT14 OAS3 ADRA2A IFI44 SCUBE2 TNFRSF12A RELB PACSIN2 MMP1 GPR137B FN1 PRSS23
S100A14 GLOD4 HEPH TIPARP RBP4 MFGE8 EMP1 ITGA3 GEM SCG2 HLA-F FOSL2 UBA1 LHFPL2 GPC4 DDA1 SCG5 TLK2 MT1M TIMP3 ASNS SELENOP KLK5 AHNAK2 KLF6
WASHC4 COL6A2 CXCL12 PPP2R2B RGS16 CLIC5 GPNMB SUGCT RCAN1 BEX4 ELF5 VGLL4 RBMS1 CHST15 WIPI1 TRIB3 BRD4 CXCL14 QPRT CXCL13 SPHK1 BRCA1 RAPGEF2 PEA15 IFI27
NMNAT2 IFI6 QPCT LEF1 PCOLCE2 MMP19 ADH1B PEG10 TCTA SLC1A1 LPIN1 AZGP1 RBM34 SIRT3 SOX9 ZFP36L2 COL15A1 LGALS3BP DHRS11 GCG LUM TAP1 AQP3 MICAL3 ITGB4
SCGB2A2 COCH CX3CL1 HSPA1A GADD45A S100A7 EEF1A2 ZFHX4 DCN GPM6B GABRP ECM1 OPTN BEX1 ZEB1 TWIST1 SPINK1 CTSD EFNA1 PRSS8 ASS1 NEBL MT1X CRABP2 RETSAT
ABCB1 IFI35 IL1B MGLL PMP22 PHLDA2 ATP6V1C1 SERPINI1 CSRP2 IFIT1 AMDHD2 UBE2L6 AKAP8 TRIP6 GULP1 DKK3 HMOX1 VIM CYP24A1 HMGCS2 MME GNAI1 FKBP11 PPP1R15A TM4SF1
TP53I3 RHOC MMP11 GADD45B DLC1 RRAGC PDZD2 DNAJB2 GNAS TNFRSF17 ZMAT3 PDGFRA HOPX IFRD1 TRIB2 SGCE MAGEA6 CST1 TNFRSF10B ISG20 ADAM12 POU2AF1 OXTR FABP4 DNAJC6
CALML5 CCN1 CHST11 TAC1 KRT15 CDKN1A SPRED2 RFTN1 BAMBI MX1 ISG15 COL11A1 CRYAB NPY1R HERC5 RSAD2 TYRP1 IFIT3 DNAJC12 GNG11 S100P INAVA

Down-regulated or lower (246):
RBP1, PAN2, EFEMP1, SNRNP25, CX3CR1, NUDT4, MYH11, RNASE2, ACAT2, GPX2, GCA, ALDH2, IDH2, SORL1, TSPYL1, SPINT2, CARMIL1, MDFIC, NFATC3, COXFA4L2, COQ2, LYZ, LAIR2, CSF3R, CASP1,
ADAP1, SLC37A4, MAPK10, SLC17A7, LIN7C, TMEM14A, CENPE, ZBTB20, DCXR, NTS, KCNJ15, SAMHD1, TBL1X, PDIA4, PTGIS, PYCARD, CTSH, RLN1, FERMT1, BPIFA1, SCGB1A1, PKP2, NEK2, GALNT12, KCTD12,
ALPK3, LST1, PTK2, VASH1, IGFBP2, DDAH1, FCER1G, CLEC10A, RACGAP1, LSM5, TCN1, KDM5D, ALDH1A1, CASP2, EPN2, TMC5, BHMT, CEP55, GIMAP4, FGFBP1, NRGN, FGL2, GALNT6, ZBTB18, HCK,
ASRGL1, TMT1A, OPHN1, CDS1, IER3IP1, SPA17, SLC15A2, MYOC, CLEC7A, CD4, MPZL2, KIF1B, CITED2, HBB, OTULINL, ESRP2, CCR2, RARRES1, TARDBP, GSTT2, HS3ST1, AGR2, COMMD8, MECOM, TNC,
GLB1L2, GSTM3, PRPF4, IGFBP5, MYOZ1, MUC4, TMPO, DDX3Y, RUFY3, CHEK2, RRAGA, MNDA, RETN, TXN, CILP, FRY, MARCO, HMGB2, SVIL, CYB5A, ASCL1, CRLF1, NIPSNAP2, SORD, RAB4A,
SCD5, TMEM14B, MYOM2, HSDL2, ELOVL6, BMX, FCN1, SERPINB3, ACTG2, CA9, PLOD2, ENC1, S100A12, CFD, IKBKE, CKS2, SERPINB9, ZNF532, STOML2, CFP, JPT2, P2RY13, RPA3, SHTN1, NCAPD3,
ADAM28, PAQR4, FBP1, HSD11B1, S100A8, PIMREG, CYP4F3, CCR5, GRHL2, TLR5, C6, MRPL48, HAL, CD48, NR2F2, PLK1, CST3, CD302, TTN, WFDC2, CXCL8, IMPA2, TMEM168, UNC13B, STEAP1,
RFK, TSPYL5, PTGS1, SLC2A4RG, PAK1, RMI1, ALDH1A3, CALML4, EIF1AY, TFF3, SULF1, F3, EMP2, TESC, INSIG1, LCN2, KIF20A, ELANE, IFT46, PSRC1, CLEC11A, CD2, RXRA, IL1R1, LRP8,
THAP12, ATP8A1, PLAC8, TYROBP, VTCN1, PRR11, ZNF721, ALDH7A1, SKP2, PTBP3, PLN, ACO1, BSPRY, COL1A2, NUSAP1, DHRS3, UPK1B, POLE3, NUP107, GNAQ, DLGAP5, CYBB, LTBP1, UCP2, GSTA1,
PRDX2, TOB1, CCP110, TIMM22, NMU, FADS1, TRMT5, TPRKB, MSANTD2, C3, MS4A6A, CSTA, ANXA3, PTGES3, MAD2L1, GRK5, OLFM1, MMP12, LTA4H, SLC2A9, MPO

Set: LENEP
